Set: MTOR CPC014 PC3 6H:BRD-K40175214-001-01-7:10
Species: Homo sapiens
Database: KEA3, L1000FWD kinase drug targets library
Content: genes that change under drugs that target the kinase (L1000)

Genes (457):
ELAVL1, ABL1, SRSF7, MYBL1, CXCL8, GNAS, ESR1, MRPL13, AMIGO2, MAPKAPK5, MET, UPP1, SCD, PTPN12, SMAD1, ALOX5, RFC5, SUB1, RB1CC1, GSTA1, ADM, SPTSSA, LACTB2, COL5A2, SQLE,
ADAMTS1, ASCL1, MCM6, MAP1B, THAP12, ULK1, ADRB2, KRT23, OSMR, CSNK1E, RCN1, EPHX1, AMOTL2, ABHD10, NPC1, TNFRSF21, ITM2A, ERBIN, ARL4A, CSGALNACT2, ACSL3, ACTG2, KLHL21, HOXA10, DDX3Y,
CAST, STX1A, SNRK, GCNT3, TRIL, VSNL1, PDZK1, CRIP1, HSBP1, AKR1C3, IGFBP3, MMD, PSMD2, PRMT1, RPP38, MAGEA6, PDK2, PTPRN2, LDOC1, SERPINB3, IGKC, PECAM1, VEGFA, BICC1, F13A1,
AKR1B1, KRT17, APOLD1, AZGP1, PDE4B, YIPF6, DNAJA1, ARHGDIB, TJP2, RPL10, TUBA1A, AREG, CALCRL, MAF, SULF1, MLANA, CAMK2N1, COL1A2, GAS2L1, EIF4A2, GPRC5A, SLC39A6, ADGRE5, CEMIP, HDAC9,
RGS2, CD99, LCN2, DKK1, DHRS2, SELENOP, FADD, DHRS11, ALDH1A3, TLR4, TFPI2, ACAT2, FEZ2, CPM, HSPA4L, ALDH3A1, QPCT, OXSR1, PPL, HSPA14, IGF2BP3, ANP32A, CDKN1A, CCN2, ARHGEF2,
CPVL, HAT1, SMURF2, PBK, CPE, PRSS8, CD93, SUV39H1, TACC1, JUND, MYO6, ALDH1A2, TUFT1, BMP2, GTF2A2, SEL1L3, PDE8B, PEG10, FEN1, NPTX1, AMACR, DST, INPP4B, PLSCR3, EPCAM,
CBLB, RRM2, TMED2, FST, CNOT4, AGTPBP1, TCF4, KRT8, PSMD10, PKD1P1, RIPK2, STAR, ABLIM1, ITGA3, ANKRD36B, EHD4, DKK3, RAB38, GLUL, GLRX2, PTGES, IGF1R, APOC2, CRYAB, ABHD6,
FABP7, SCGB1D2, WDR45, KLF6, AR, SERPINB2, TMX1, COL4A2, PPP1R3C, APOB, EFEMP1, ACTC1, GABARAP, PARM1, NET1, SERPINB7, EGFR, MGLL, PROM1, LEF1, SEMA3B, TGFA, FAIM, CD74, ALG13,
UBE2M, SYNM, SLC75A1, ZNF185, PBX1, MTUS1, MME, ANXA3, EEF2, PTX3, LY6D, IGL, CCNB1IP1, SMAD3, FADS3, NR2F6, NDN, RAP1GAP2, RAB40B, PLPBP, EXOSC4, ZBTB20, TMC5, CCNA1, CDK6,
CLC, HHEX, LAMA3, UBR7, SKP2, DMTF1, ZNF586, LTF, ST6GALNAC5, PLIN2, MVP, RHOQ, SCEL, LAMC2, AHCY, NAV2, PRSS23, AQP9, NCAPH, FSD1, ABCA8, CELF2, LAPTM5, ANXA4, MLEC,
PLAAT3, DDX42, MSMB, LPAR1, S100A8, MICALL1, CNPY3, PLCB4, DNAJB1, COL4A1, GCC2, HMOX1, TIMP3, MAFF, KRT13, PPARD, B3GNT2, IL7R, CD55, GASK1B, MYC, PRUNE2, FGG, ABCG2, HSPA1A,
MCM10, DUSP1, TAF9B, SGK1, KLF7, UGCG, ITGB4, LIF, TGFBR3, DCT, RALGDS, CXCL3, AMDHD2, AKAP12, HMGCS2, F2RL1, SERPINB4, HACD3, NIBAN1, GTF2IRD1, BAG3, IDH1, CFD, PYGB, RGS5,
C1QB, HMGCS1, BSCL2, TEX10, ATP6V1A, MXRA5, PPA1, CCNG2, DHCR7, PROCR, POLD4, IL18, EIF3A, CSNK1D, COPS7A, DTL, PGGHG, VPS37B, TNC, CLDN4, CYP51A1, MDK, NAP1L1, HNRNPDL, CXCL2,
RCBTB2, RIOK3, PTGS2, CCNL1, CRYBG1, SPTLC2, VPS13C, POU2AF1, STK39, NT5E, ELF3, KRT4, TSPAN1, AOX1, LINC00342, CBR3, LARP6, NUPR1, GUSBP3, TSPAN15, CDKN2A, C7, ITPR3, SEMA3C, NAT1,
MERTK, TM4SF1, DDR1, PDSS1, CCR1, NECAP1, CDC25A, SKIC3, PNMA2, PIR, KRT5, TFAP2C, PLAU, MRPL34, DDX21, ABCC3, XIST, PODXL, TMEM123, TFF3, TIE1, IFNGR1, AHNAK2, EFNB2, MREG,
FH, FLT1, PEG3, CD46, GPX3, IARS2, MAT2A, ENPP1, IGF2BP2, SPRY1, CXCL14, SPARCL1, SERPINH1, ZNF91, LPAR6, ALDH1A1, MSMO1, IFIT1, ZNF160, NDUFAF1, EIF4B, PPFIA1, GADD45B, HEATR1, S100A7,
WWP1, SLN, DUSP3, FBN2, FZD6, PKIG, KLF5, DDIT4, LAMB3, TMEM63A, AGR2, RRS1, DSP, PTGDS, RNF167, PIK3C2B, MPRIP, ADD3, FNDC3B, MAGEH1, GRN, EPS8L2, SLC27A3, RGS10, ATP8B1,
S100A9, LSM1, KCNK1, HSPH1, CYTH1, LGALS1, CP, FSTL1, CEP70, STIP1, ITGBL1, BGN, NEBL, STC2, ATP6V1D, SLC2A3, MYO1E, HBP1, SOD2, TBCB, ASF1A, LAMP1, CYBA, OGA, PIM1,
CCND2, CAPN3, TAF1D, GPX4, PLAGL1, RARRES2, NPEPPS
